Organism: Homo sapiens
Source: Enrichr library L1000 Kinase and GPCR Perturbations
Set type: genes differentially expressed after knockdown, knockout, mutation or overexpression of the named gene
Resource: https://clue.io/

Up-regulated or higher (300):
MYO5C, PNRC1, ZNF668, ZNF277, METTL22, TBX2, NACAD, FRS2, GC, SEMA3F, GTF2B, ISYNA1, TMEM238L, MBTD1, TMEM151B, FAM215A, NEUROG3, CAV2, GPATCH8, ADAMTS8, CNTNAP3B, PCGF3, GPR135, SPP2, RPGRIP1,
LOC100272216, FOXF1, CFAP70, KRTAP4-7, BTG4, DOC2A, ZNF221, GSC2, TIMM44, ITGB1, ZNF688, CSNK1G2, HYI, MADCAM1, TTTY2, MRPS7, EIF3F, ULK1, N4BP2L1, ETAA1, CYP4F11, OBI1, ZXDB, PIDD1, DOCK9,
NEUROG2, NFYC, FAABTP, CCDC88C, SERHL2, PPIAL4A, IQSEC2, TBR1, PKD2L2, ZNF174, MTOR, CDC73, CSH2, SMAD5-AS1, TSR3, AKIP1, VPS33A, OBSL1, OGFOD3, ZC3H7B, PHF20, DBF4B, ACKR5, CCDC181, ST8SIA5,
RXRG, C22orf46P, GON4L, CLDN5, TBX6, MED22, CEP41, MTSS2, LOC100287483, NFRKB, MRS2, TMOD2, ZNF224, OPN1SW, ELOVL5, FOXD3, ACKR4, VASH1, MUC6, DSTN, HS3ST3B1, CHD7, HIF3A, FAM106A, KCNA2,
KNL1, MGC2752, FARP2, GOLGA8A, AP3S1, MZF1, COLQ, NT5C2, LILRP2, GABRR1, SCAPER, CYRIB, IRGC, TTLL3, PDC, KIR3DL3, H3C1, FAM222B, WNT3, CPN1, INPP5E, GDF15, ZNF287, AFAP1, STRN4,
LIN37, TXNIP, MYH13, RPL35A, E4F1, SEMA3G, NSA2, C14ORF56, GSTM1, SPIDR, CCAR2, HDAC11, CBX8, OSBPL7, GALR2, AOPEP, OGFR, RIMS2, SYN2, L3MBTL1, BTN2A1, PCDHGA8, LOC1720, PLPPR4, BRD1,
DHX34, FBXL18, ABCC6, TAFAZZIN, SFXN3, STAT1, ZNF493, SHH, PHYHIP, CSH1, BTBD8, ARMC9, LUZP1, BPESC1, IL1R1, MTHFD2L, IKZF4, VIP, ZIC4, LOC145678, RPL8, JHY, TMA16, ATG12, DBP,
JCAD, CHRNE, ZNF362, POM121, NBR2, NXF2, MEG3, TRMT9B, ISL1, CABP5, CYSLTR1, PHAF1, ADRA1B, LINC01587, RFX3, CAPN10, KRTAP9-9, ZNF696, KRT32, NCAM1, RHOV, ADAMTS20, ZNF787, ADGRL4, ZBED4,
LAMB4, TMEM144, PLCB3, AKAP1, NCLN, THPO, POU1F1, SERTAD2, PCGF1, SYT17, B9D2, LCOR, SYT2, FXR1, FMNL1, RAC1, IL20RA, RBMXL2, RIPK1, ITIH3, MLNR, CHRNB4, UBTD1, TUBB4A, LRRC40,
MYL10, FRYL, ULBP1, ADGRE5, RAPSN, ELOA2, MTCL2, F10, UPB1, TNP2, ZPR1P1, FAM193B, AASS, H2BC11, TRANK1, ZNF205-AS1, CACNG3, PDCD6, ADCY9, SLC6A11, ASMTL-AS1, RTCA, ADAM22, GADD45A, CHAF1A,
TNFAIP2, DCC, RPL7, KCNK13, CHKB, HS6ST1, RFC1, VIPAS39, LILRB2, MUSK, CBLN1, STARD8, TRO, ZNF440, ATP8B3, NABP1, PDX1, SRRT, LOC100294145, CCDC88A, KLRA1P, KLF4, DBT, HYDIN, ADRA1A,
IL15, PIBF1, LTBP4, TBC1D8B, CALM1, CHMP1B, MFSD11, SEMA4G, SP2, USP53, MSH4, CSF3R, FAM13C, TRMT44, MCRS1, NTRK1, IZUMO4, SSH3, ZNF695, TAF1B, AGRP, IFNGR2, CNOT8, FN3K, ZNF225

Down-regulated or lower (300):
NPAT, RRM1, WNT8B, HAUS5, ARNT, OR2B2, ATP10A, ZNF574, FLNB, TAS2R8, MBTPS2, SPR, ZNF35, CYLC1, MRPL33, MAN1A2, ERBB3, B4GALT2, PAQR5, WDR4, CPD, MPI, GPER1, NAA80, RAB7A,
ANKRD26, CYP24A1, AOC4P, MIA2, EXOG, EDIL3, DCTPP1, ITGAE, MAP3K10, ARMC6, SP140, POGK, CTSV, ZNF821, MIS18A, MDM4, RPP14, PRR16, PSD4, KIF24, GRTP1, CREB5, PSMD7, METTL1, TMA7,
PPA1, EXTL3, FKBP2, PHB2, ANTXR1, CFAP20, LINS1, LHX5, CHRNB3, GNL3LP1, POLQ, OGFOD2, POU6F1, GLG1, ATAD3A, MEN1, PCDHB17P, SMYD5, SUB1, RECQL5, IPO7, COPA, MCTS1, ATP5PO, TAT,
UBE2E3, RGS3, PPP2R3A, SLC6A5, GP6, RNF8, FOXN2, LOC339290, SLC35F5, SPICE1, COL8A1, PDPR, MYF5, CCDC28B, CA5BP1, NR0B1, LMNA, UTP25, RAD54L2, EIF2B3, ALK, CCL17, SLC4A7, INPP5B, PHKA1,
MBL1P, SEPTIN10, PFN1, DCAF13, API5, CD28, FHL3, FKBP15, RAB20, CBLB, AKAP5, SLC12A4, TSR2, THTPA, WASHC3, TIMM10, SLC22A11, GLUD2, CD226, CSK, POLM, LRRC14, TUBG2, ATXN7L1, TMPRSS15,
ANAPC13, UQCRH, FAM162A, AKAP8, LTBP2, CNTN5, IFNA5, MAU2, SPHK2, FER, RAF1, KCNC2, NDUFA9, ATP6V0A4, CBR1, NME1, SEPTIN11, ZNF692, MTNR1B, SGCD, SLC39A1, TMEM109, NDUFA3, LOC254896, RPLP1,
HERC3, LOC646934, FTSJ1, GP5, ZNF141, POLG, CLCNKB, CYP20A1, RRP7A, AFF1, SLC30A5, MEST, GTF2A2, ADPRM, CCNO, ZNF22, MYOZ1, DNMT1, DKFZP434C153, NAGLU, TRIM48, KRT84, PRPF6, GALK2, SAYSD1,
DCTN2, PKN1, PTPRC, MNAT1, NDNF, PARP11, PTPN18, STX3, AP3M2, PTPRJ, CMC2, CTSL, RTL8C, PRDM5, TIMM8A, AARS1, RPL27, OR7E47P, CCDC82, CD248, SIRPB1, KLF12, MIEF1, LSM12, TMEM258,
EDC3, RMND5B, TECR, FAM120A, DELEC1, ANKRD36BP2, TMEM186, GAS2, SPART, LCT, SKIC8, CD82, THOC1, ABO, PLSCR3, RABEP1, ZNF3, PGK1, MIA, CLTC, OGDH, ENOPH1, DCAF17, FBXO40, COA1,
KIF1C, DCAF11, CRK, FAM186A, BUB1, F2RL3, KRT36, DOP1A, ORMDL2, HDGF, MOGAT2, DMP1, CD70, NCAPH, ERAL1, G6PD, ARHGAP11A, ZHX3, EXOC6B, PSME4, TRAPPC12, LMO7, ADIPOR1, LAMTOR5, SCN1B,
MARS1, PPOX, TEX261, MRE11, MRPL16, CYLC2, CCSER2, KAT6A, BACH2, KARS1, ZFP37, TPI1, WAS, BRD4, MAPKAPK2, TKT, BCO1, TMEM80, MRPS12, ZNF32, SF3B3, LINC00588, DNAJC7, CLCN5, ACTR5,
RIPOR1, TARS2, UXT, TNPO2, RAD51D, ASAP1-IT1, PTGS2, RRN3P1, YBX3, CACNA1B, NPY2R, DCAF1, CPVL, MLEC, RBM34, EBP, AQP2, POLDIP3, NR2E1, SCAND2P, MMP7, LRFN3, H4C1, CNPY2, ZDHHC6

Gene set: MAP2K3 knockdown 96h A549
